Set: BRD-K29395450_PIK-93_SKBR3_24_h_3.33_um
Species: Homo sapiens
Database: Harmonizome dataset LINCS L1000 CMAP Signatures of Differentially Expressed Genes for Small Molecules
Set type: small molecule perturbation
Association: gene-small molecule associations by differential expression of gene following small molecule perturbation
Measurement: gene expression by L1000 assay

Increased expression (49):
- ERMP1 (endoplasmic reticulum metallopeptidase 1)
- ANK3 (ankyrin 3)
- FMOD (fibromodulin)
- GPATCH8 (G-patch domain containing 8)
- ID1 (inhibitor of DNA binding 1)
- KYNU (kynureninase)
- DCN (decorin)
- RAP1GAP (RAP1 GTPase activating protein)
- PIP (prolactin induced protein)
- CHI3L1 (chitinase 3 like 1)
- MT1M (metallothionein 1M)
- SLPI (secretory leukocyte peptidase inhibitor)
- SORBS2 (sorbin and SH3 domain containing 2)
- MAP3K5 (mitogen-activated protein kinase kinase kinase 5)
- CSTA (cystatin A)
- RAB13 (RAB13, member RAS oncogene family)
- GRB7 (growth factor receptor bound protein 7)
- SCGB1D2 (secretoglobin family 1D member 2)
- IER3 (immediate early response 3)
- S100A14 (S100 calcium binding protein A14)
- GALNT7 (polypeptide N-acetylgalactosaminyltransferase 7)
- CAPG (capping actin protein, gelsolin like)
- TGM2 (transglutaminase 2)
- SEMA5A (semaphorin 5A)
- DEPP1 (DEPP autophagy regulator 1)
- FXYD3 (FXYD domain containing ion transport regulator 3)
- SLC2A10 (solute carrier family 2 member 10)
- AQP1 (aquaporin 1 (Colton blood group))
- SERPINB1 (serpin family B member 1)
- FAXDC2 (fatty acid hydroxylase domain containing 2)
- SCNN1A (sodium channel epithelial 1 subunit alpha)
- SRPX (sushi repeat containing protein X-linked)
- MLPH (melanophilin)
- ZKSCAN1 (zinc finger with KRAB and SCAN domains 1)
- ADIRF (adipogenesis regulatory factor)
- IL1R1 (interleukin 1 receptor type 1)
- SCGB2A2 (secretoglobin family 2A member 2)
- CDKN1C (cyclin dependent kinase inhibitor 1C)
- CFD (complement factor D)
- NEBL (nebulette)
- PRKAR2B (protein kinase cAMP-dependent type II regulatory subunit beta)
- DUSP4 (dual specificity phosphatase 4)
- COQ8A (coenzyme Q8A)
- SAT1 (spermidine/spermine N1-acetyltransferase 1)
- KRT81 (keratin 81)
- IGF1 (insulin like growth factor 1)
- ADH1B (alcohol dehydrogenase 1B (class I), beta polypeptide)
- GSTP1 (glutathione S-transferase pi 1)
- PEX11A (peroxisomal biogenesis factor 11 alpha)

Decreased expression (25):
CDC20, MYBL1, KRT17, CCNB2, PCP4, GNAI1, PTTG1, CDKN2A, 1060P11.3, SPP1, CPB1, ANP32E, IGLL1, COL4A5, PEG10, RGS4, AURKA, TES, SUB1, NIBAN1, ASNS, CSRP2, CNN3, CDKN2C, ACAT2
